# MFSD14B

Organism: Homo sapiens
Source: CM4AI KOLF21J CRISPRi Gene Perturbation Atlas, Harmonizome

Up-regulated genes (331):
A1CF ABCD2 ABCG8 ABHD1 ACOX1 ACOXL ACP7 ACSL6 ACTL6B ACYP2 ADCY4 AHRR AHSG AKAIN1 AKNAD1 AKR1C8 ALOX15B AMBN AMPD1 ANAPC11 ANGPTL7 APOL6 AREL1 ARGFX ARHGAP30
ARHGEF4 ARID4A ARSI ASB12 ASCC1 ASCL2 ASIC3 ATG4A ATOH7 ATOSB AVL9 B3GNT9 BAIAP2L2 BEND4 BHLHE40 BTNL9 C1QL2 C1QL3 C20orf204 C20orf96 C22orf42 C7orf33 C7orf57 CARD18 CBLIF
CCDC159 CCDC38 CCDC71L CCN6 CCR6 CD274 CD300LG CD53 CD8B CDH2 CDKN2B CES3 CFAP61 CFAP73 CFI CHST13 CKM CLDN22 CLDN23 CLDN5 CLDND1 CLEC19A CLIP4 CNDP1 COG6
COL17A1 COLEC10 CRB2 CREB3L4 CREG1 CRHBP CXorf58 DCAF12 DHTKD1 DRC1 DYDC1 DYNC2I1 EBF3 EBI3 EDN3 EIF5B ELMOD3 ELP6 ENOX1 ENTPD2 ERFE ESM1 EVA1B EVPLL EXOC3L4
FAM161B FBH1 FBXL16 FCGBP FCMR FGF1 FLOT2 FLRT3 FNDC7 FOXA1 GAGE10 GALNT17 GATA3 GDNF GDPGP1 GFPT2 GJB6 GNA15 GPBAR1 GPR146 GPR150 GPR162 GPR78 GPRC5A GRHL3
GTF2A1L H1-8 H2BW2 H3-7 H4C14 HCRTR2 HECTD4 HTR1D IDS IFITM10 IFT27 IL4I1 ING3 INSRR INVS IRAK4 IRS1 ISL1 ITIH6 KCNH3 KCNJ1 KCNJ5 KHDC1L KIAA0513 KIF16B
LARP7 LCA5 LIM2 LOXHD1 LRG1 LRRC24 LRRC3 LRRC36 LRRD1 LYNX1 MAGEB17 MAPK12 MAST1 MCOLN3 MEIG1 MEIOB MESP1 MINDY4B MIP MMP19 MMRN1 MPL MSANTD1 MUC20 MYH13
MYL2 MYLK2 MYO1D NACA2 NAT2 NCF1 NECTIN4 NIBAN3 NLRP2 NPB NPFFR1 NR0B1 NR1D1 NRCAM NUBP2 NUP42 NUP93 ODAD1 OLIG1 OPRL1 OR13G1 OR1L8 OR2A7 OR4D1 OR56B1
OR8D4 OR9Q1 ORC2 PATJ PCDHA1 PCDHA4 PDE4B PIANP PIK3R6 PITX3 PLA2G4B PLCD4 PLD6 PNLDC1 PNPLA1 POPDC2 PPM1H PPP1R3A PPTC7 PRMT3 PRSS3 PRSS51 PTAFR PTX3 PYGM
RAX RBP2 RCAN2 RFFL RGR RIBC2 RNASE6 RNASEH2C ROPN1B RPSA2 RRAS2 RSPH10B RSPH14 RSRC2 S100G SACK1H SARS1 SCGB1A1 SCOC SERPINE1 SH3GL2 SH3RF1 SHBG SHD SIGLEC11
SIRAL1 SIX1 SIX6 SLC12A3 SLC22A13 SLC2A6 SLC30A4 SLC35D3 SLC36A3 SLC45A2 SLC46A2 SLC5A9 SLC61A1 SMIM35 SMURF2 SPAG17 SPATA3 SPDYC SPG7 SPINK9 SPMIP2 SPP1 SPPL2A ST18 ST6GALNAC1
STKLD1 STOML3 STRBP STX1A SYCP1 TADA2A TAS2R31 TBC1D26 TCEAL5 TCF25 TEAD2 TENT4A TEX29 TGFB1I1 TLDC2 TLR5 TLX2 TMCC3 TMEM184B TNFSF15 TRABD2B TRIM55 TRMO TRPV6 TSPAN16
TSSK4 TTBK1 TTC21A UCMA UFL1 UGT1A8 UNC93A USB1 USP7 UTS2R VAC14 VEGFB VWA3A WDHD1 WEE2 WFDC9 ZAR1L ZC3H12D ZFP92 ZFX ZHX3 ZNF181 ZNF324B ZNF43 ZNF442
ZNF575 ZNF705D ZNF705G ZNF774 ZSCAN20 ZSCAN5B
